Gene list: MAST2 knockdown 96h HA1E
Species: Homo sapiens
Database: Enrichr library L1000 Kinase and GPCR Perturbations
Set type: genes differentially expressed after knockdown, knockout, mutation or overexpression of the named gene
Resource: https://clue.io/

Up-regulated or higher (300):
ACE, ADAP1, AFF2, AGAP2, AGPAT3, AKT2, ALOXE3, ANGPT4, ANO1, AP3S2, ARHGAP35, ARHGEF26, ARID3A, ARMH3, ARPIN, ARSD, ART1, ASMTL-AS1, ATP2B3, ATP6AP2, ATXN7L1, BAG4, BAHD1, BET1L, BFSP2,
BICRA, BNIP1, BRS3, BTRC, C1orf159, CA5BP1, CACNA1F, CACNA1H, CACTIN, CBLC, CC2D1A, CCNP, CDCA8, CDHR5, CDK10, CDK5R1, CEACAM6, CHAT, CHRNA4, CIB2, CLCN2, CLK3, CMA1, CNOT3, CNOT4,
CNR2, CNTNAP3B, COL19A1, CPSF1, CPSF7, CR1, CRKL, CSPG4, CTDSPL, CTPS2, CXCR5, CYP4F12, DCAF15, DDX3X, DEFB126, DELE1, DGKQ, DHFR, DHX34, DMRT1, DOC2B, DOK3, DPP6, DUSP21, EDA2R,
EDEM1, EHMT1, EIF1AX, ELL, ELP6, EML2, EPHA1, ERF, EXTL3, FAABTP, FBXO38, FER1L4, FFAR3, FGD1, FGF6, FKBP15, FN3K, FOXA2, FSTL4, FZR1, GAS8-AS1, GEMIN7, GEMIN8, GFRA2, GGA3,
GM2A, GNL3L, GNRH2, GPR20, GPR39, GUCY2C, GYPB, HBBP1, HEMK1, HFE, HS3ST3B1, HTR6, HUWE1, ICE2, IDE, IGLV6-57, IKZF1, IL12A, ILF3, INCENP, INPP5E, IPO8, IRF5, KANSL3, KCNC3,
KCND3, KCNH2, KCNK15, KDM5C, KHSRP, KLHL22, KLHL36, KLK15, KMT2D, KRT83, KXD1, LBX1, LCOR, LFNG, LONP2, LOXL3, LPAL2, LRCH1, LSR, LUC7L2, MAFB, MAMLD1, MAPK11, MAPK4, MARK2,
MAU2, MBTPS1, MBTPS2, MED14, MED16, MED18, MGAT3, MOGAT2, MOS, MPP2, MTERF4, MVB12B, MYO1A, NAB2, NECTIN1, NENF, NKX6-1, NOCT, NR1I3, NUP214, NXPH4, OCRL, OPRL1, OR2H1, OR2S2,
OSBP2, PCDHA3, PCDHGA3, PCDHGC3, PCSK6, PDHA1, PFN1, PGP, PHF2, PHF20L1, PIDD1, PIN4, PNPLA4, POLDIP3, POLRMT, POMT1, POU3F1, POU3F3, PPP1R13L, PPP1R37, PREX2, PRKCB, PRRG4, PSG7, PSMD2,
PSORS1C2, PSPN, PTPN21, PTPN9, PTPRJ, PTPRU, PURA, RAD54L2, REM1, RFX1, RHO, RLBP1, RNF122, RNF208, RPF1, RPS28, RPS6KA6, RPUSD2, RRN3P1, RRP8, RXRB, SAP30L, SBNO1, SCGB2A1, SCRN3,
SEC14L3, SEMA4G, SERPINB8, SH2D3C, SH3TC2, SLC11A1, SLC25A30, SLC5A5, SLC5A7, SLC66A3, SMC1A, SMIM7, SP1, SPI1, SPPL2B, SRSF1, SSX7, STAM2, STMN3, SUN1, TAAR3P, TAAR5, TAF1C, TAF4, TAFAZZIN,
TBXA2R, TCL6, TEDAR, TERT, TEX13B, TLX2, TMED7, TMEM74B, TMEM94, TNNI3, TOM1L2, TOP3B, TPSG1, TRAPPC2, TREH, TREM1, TRIM3, TSPY1, TUBA8, TXLNG, UBE3A, ULBP1, UNC5C, UNC93A, VAMP2,
VAV2, VPS53, WBP4, WDR55, WIF1, WIZ, YIPF6, ZBTB7B, ZC3H14, ZC3H3, ZCCHC10, ZFYVE9, ZNF208, ZNF215, ZNF235, ZNF280B, ZNF322P1, ZNF335, ZNF343, ZNF446, ZNF576, ZNF586, ZP2, ZRSR2, ZXDB

Down-regulated or lower (300):
ACOXL, ACTL7B, ADGRF1, AFAP1, AGBL3, AGFG2, AKAP13, AKAP4, ANKS1B, ANP32CP, APBB1, ARID5A, ATP2C1, AVP, B4GALT7, B9D1, BAZ2A, BAZ2B, BLTP3B, BLZF1, BORCS8, BRD7P3, BRINP2, C13ORF41, C22orf46P,
CACNA1I, CACNB3, CCDC28B, CCHCR1, CCN1, CCN2, CCNT2, CCT5, CDKL5, CEMIP2, CEP131, CFAP43, CHRNA6, CLTA, CNOT2, COL4A3, CPLANE2, CPLX2, CRACDL, CRYBB2P1, CSRP1, CWF19L1, CYP2U1, CYP2W1, DCAF1,
DCAF13, DDAH1, DDX47, DHRS7, DNAJC4, DOCK10, DRD3, DZANK1, EDN2, EFCAB6, EIF2B1, EIF5, ERC1, ETV6, EXO5, EXTL1, FABP3, FAM149B1, FAM66D, FBP2, FBXL8, FBXO22, FBXO24, FDPS, FGF3,
FKBP4, FKBP6, FNDC8, GABARAPL3, GALK1, GDNF, GJA9, GLI3, GLP2R, GNAT1, GNL3LP1, GOLGB1, GON4L, GPR25, GPR31, GPR45, GTF2E2, GTF3C1, H2BC13, H3C7, HABP4, HAUS5, HAUS6, HBS1L, HCRTR1,
HIVEP3, HLA-DRB6, HRH2, HTR1A, HTR1D, HYDIN, IBTK, IFNA6, IFNA7, IFNAR2, IFT54, IL5, INO80D, INSL6, INTS13, INTS7, IQCK, ISG20L2, IST1, JAK3, KCNH4, KDM4D, KERA, KIF24, KIF25-AS1,
KIF2A, KLF17P1, KNL1, KRT3, LAT2, LINC02249, LMAN1L, LOC399904, LPIN1, LRIT1, LRRC23, LRRC41, LRTM1, LTN1, LYZL6, MAP3K14, MAST2, MC1R, MCF2L2, MED8, MEST, METTL13, MGAT5, MKRN3, MROH9,
MRPL28, MRPS14, MTMR8, MTNR1B, MTOR, NACA2, NECAB3, NF2, NIN, NLGN4Y, NME7, NOL10, NPHP1, NPRL3, NRG1, NT5M, NTN3, NUBP2, NUDT7, OAZ3, ONECUT2, OPRM1, OTUD7B, PARP3, PART1,
PAX9, PCDHA10, PCYT1B, PDX1, PGAM2, PGK2, PHF24, PHTF1, PIGQ, PLCB3, PLCH1, PMCHL1, PMS2P2, POLR2L, PPAN, PPM1G, PPP4R2, PPY2P, PRCC, PRDX6, PRKACG, PRKY, PRMT2, PROC, PRORP,
PRSS23, PSMB1, PSMC3IP, PVT1, RAB3GAP2, RDH8, RGS9, RHOT2, RIF1, RMND5B, RNF2, RNF31, RNF40, RNGTT, ROM1, RPL13P5, RPS4Y1, RRP1, RUNX2, RXFP3, SBSPON, SCIN, SCTR, SDHB, SETD2,
SHCBP1L, SHMT1, SIM1, SLC16A8, SLC25A12, SLC4A5, SMUG1, SOCS3, SOX10, SOX12, SPATA31C2, SQSTM1, STUB1, SULT4A1, SUOX, SURF2, SUV39H2, TADA3, TBC1D10B, TBL1Y, TCF20, TEFM, THNSL2, THOC5, THTPA,
TIMELESS, TLE6, TMCO1, TMEM212, TMPRSS5, TNP1, TNR, TPI1, TRADD, TRAF2, TRAV8-3, TRPV5, TTLL5, TTTY14, TTTY15, TTTY2, TUBG2, TXNL4A, TYMS, UBA6, UBR4, UBXN1, UCHL5, ULK4, UROD,
USP19, USP21, USP22, USP32, USP53, UTY, VEZT, VIPAS39, VSX1, VWA7, WARS2, WIPI2, WNT8B, YES1, ZFR2, ZFY, ZKSCAN5, ZNF174, ZNF234, ZNF44, ZNF556, ZNF639, ZNF646, ZNF81, ZNRF4
